Organism: Rattus norvegicus
Source: Enrichr library DrugMatrix
Set type: genes differentially expressed in rat or human cells and tissues after a compound
Resource: https://ntp.niehs.nih.gov/drugmatrix/

Up-regulated or higher (316):
Pex5 Tbca Tpt1 Gpx3 Pccb Prkra Selenbp1 RGD1563521 Mapk8ip1 Irf2bpl Cryab Srsf5 Cyp4f6 Amfr Kmt5a Dusp11 Hspa5 Lgals3bp Lamp1 Abcf1 Tst Banf1 Urod Igfbp5 Rpl23
Osbp Niban2 Cbx6 Camk2n1 Brd2 Rps6 Slc6a8 Dlc1 Plcg1 Nr1h4 Pdia3 Micos10 St3gal6 Hcfc1r1 Cdkn1c Abcb6 Cxxc5 Zfand6 Nat8f3 Mta2 Etnk1 Glul Rarres2 Nptxr Cnpy3
Swi5 Zfp330 Hexa Nme1 Scnm1 Tmem176a Gars1 Arf4 Pgk1 Slc22a12 Snn Gstp1 Cisd1 Pklr Larp4b Egf Gga3 Apoc1 Dnpep Nop53 Pcolce Adam15 Pecr Eml2 Ndrg1
Igfbp2 Ywhag Psmd2 Sult1e1 Sgta Tcp1 Ctsd Secisbp2l Fabp1 Ndufb10 Capn1 Anxa1 Lcn2 Plec Akr1b1 Myo9b Mrpl41 RT1-Da Dgkg Ddc Dus1l Rps15 Rpl6 Gldc Haao
Acads Uso1 Scamp2 Ibsp Ndufa3 Vps25 Akr1a1 Sptbn1 Fuom Tmem14c Xpo7 Hmgn1 Rab17 Clk4 Btf3 Septin9 Polr2i Eif4a1 Zfp219 RGD1561181 Akt1 S100a13 S100a1 S100a16 Stk10 Rps17
Depp1 Arl6ip5 Snx33 Mrps24 Vdac2 Tpcn1 Alb Rab11fip3 Pitpnb Fhl1 Ldhb Hand1 LOC100125365 Klc1 Man1c1 Dhrs11 Ntmt1 Minpp1 Emc2 Vdr Tubb4b Eif2s1 Serpina3c Papss1 Esd
Per1 Osgin1 Hk1 Fzd5 Plpp3 Ap2m1 Ppp2cb Suclg1 Mtarc2 Cnppd1 Gsta2 Rpl39 Abcb10 Cox7b Rpl29 Ubr4 Ubqln4 Atp5f1c Col18a1 Med25 Fbxo9 Col2a1 Tagln2 Adora3 Septin4
Fxyd2 Rbis Lrp2 Slc19a1 G6pc1 Sat2 Tsc22d1 Sert1 Furin Hipk2 Sostdc1 Rps3a Tubb5 Pi4ka Galnt11 Lage3 Calm3 Hip1 Sf3b2 Tmed9 Eef2 Aph1a Cops4 Hspe1 Gclc
Cavin3 Mpst Gstt3 Esam Mrps7 Phb2 Itpa Klf9 Mpp1 Trappc1 Psmb3 Psmc2 Pmpca Nf1 Pacc1 Mbd3 Wdr83os Slc3a1 Fth1 Slc7a12 Mapt Atp1b1 Flna Tmem214 Atp6v0b
Abcc1 Clcnka Kank1 Popdc2 Dcxr Lrpap1 Slc6a18 Nubp1 Xylb LOC682217 Mogs Emc3 Rpl10a Ldha Pck1 Sptbn2 Nherf1 Snw1 Prdx2 Diaph1 Ndufb5 Triobp Hp Tyrobp Faap24
Wfdc2 Apoe Rbp1 Slc25a10 Chd1l Ncoa1 Pfdn1 Pcbp4 Copz1 Dpp7 Shank3 Ip6k1 Cul3 Hmga2 Rin2 Gpat4 Pts Tob2 PTHR1 Cyp2e1 Rps8 Cd74 Srrm2 Eef1b2 Ezr
Hmgn3 Gnb1 Pan3 Atp5mc2 Klk1b3 Rpl12 Raly Ethe1 Tln1 C5h1orf210 Psmb7 Acy1 Bpnt1 Glod5 Ddx24 Dram2 Sars1 Nlgn2 Mrpl27 Khk Mif Psma5 Cfl1 Smad5 Hspa4
Tmem204 Babam2 Pmvk Acta2 Isyna1 Slc37a4 Man2c1 Gpr21 Arid2 Ctdsp1 Prodh2 Odc1 Ctsl Ldhal1 Sparc

Down-regulated or lower (284):
Aadat, Abhd14b, Acaa2, Acad8, Acadm, Acat1, Acsm2, Acss2, Adi1, Auh, Ak4, Akr7a3, Alad, Alas2, Aldh6a1, Anapc5, Ankrd13c, Anp32a, Aqp7, Aspa, Atad1, Atp5f1a, Atp5f1d, Atp5mc1, Atp5pb,
Atp6ap2, Atp6v0e2, Atp6v1a, Atrnl1, Bach1, Bkgd, Bsg, Btbd1, Bzw1, C1qbp, Ca2, Cacybp, Calb1, Canx, Cbr4, Ccdc47, Ccng1, Ccni, Cd48, Cdc42, Cdc50a, Cdo1, Cela1, Cert1, Chchd3,
Chpt1, Chtopl1, Ciao2a, Cisd2, Cltc, Cltrn, Cmbl, Cndp1, Coa5, Commd8, Comt, Cox14, Cpeb4, Cpped1, Crat, Crym, Cryz, Csde1, Cth, Ctsh, Cyb5a, Cycs, Cyp4a8, Dcn, Ddx6,
Defb1, Degs1, Dhtkd1, Dio1, Dmgdh, Dnajc3, Dstn, Dusp7, Echdc2, Echs1, Ehd1, Ehhadh, Eif3a, Emc10, Enpep, Eps8, Fh, Fmo3, Fos, G0s2, Gal, Gatm, Gbe1, Gc, Gchfr,
Gclm, Gdi2, Ggh, Gpm6a, Gprc5c, Grn, Gsr, Gsta3, Hadh, Hadhb, Hao2, Hibadh, HIST1H4B, Hnmt, Hnrnpk, Hspa8, Idh3g, Immt, Impact, Inmt, Itgb1, Itm2c, Ivns1abp, Kat2b, Kdelr2,
Kiaa1191, Lactb2, Lamp2, Ldhd, Lias, Litaf, LOC103690178, LOC302085, LOC690109, Manf, Map4k3, Mccc1, Mcrip2, Mdh2, Me1, Mgat4b, Mgp, Mgst1, Mrfap1, Mrpl16, Mrpl17, Mrps12, Mrps23, Mtch2, Mtmr6,
Ncbp1, Ndfip1, Ndufa10l1, Ndufaf8, Ndufb11, Ndufb7, Ndufb8, Ndufs2, Nek7, Nit1, Nit2, Nlrp6, Npm1, Nptn, Nrep, Nudt4, Olfml1, Ostf1, P4hb, Pabir1, Palm2akap2, Park7, Pawr, Pcbp1, Pgrmc1,
Pgrmc2, Plac8, Plekhb2, Pold4, Pole4, Ppfia4, Ppm1b, Ppp1cc, Ppp1r1b, Ppp2r1b, Prdx1, Prelid1, Prkar2a, Prlr, Prph, Prps1, Psmb4, Ptger3, Ptpro, Pttg1ip, Pxmp2, Pxmp4, Rab29, Retsat, Rfk,
RGD1564906, RGD1565889, Rheb, Rhoa, Rida, Rnf5, Rpl32, Rpl35a, Rps10, Rps11, Rps19, Rps20, Rpsa, Rraga, Samm50, Sccpdh, Scp2, Sdcbp, Sdhb, Selenof, Selenop, Serf2, Serp1, Serping1, Sh2b1,
Skap2, Slc22a18, Slc22a2, Slc22a5, Slc25a3, Slc25a30, Slc27a2, Slc2a5, Slc39a8, Slc4a4, Slco1a1, Smim14, Snx2, Snx3, Snx6, Sod1, Sod2, Son, Sorbs1, Srsf11, Ssr2, Stard10, Stmp1, Sult1c2a, Dst,
Sumo3, Tff3, Tgoln2, Timm23, Tm9sf2, Tmbim6, Tmed2, Tmed7, Tmem128, Tmem223, Tmem50a, Tmem9b, Tns1, Tpm4, Trappc6a, Trim35, Tsc22d4, Tuba1b, Txnip, Uba2, Ube2b, Umod, Upb1, Uqcrc2, Use1,
Vps29, Wdfy1, Wsb2, Ybx1, Ywhah, Zbtb7a, Zc3h15-ps3, Zfp36l1, Zfp36l2

Gene set: Temafloxacin-1000 mg/kg in CMC-Rat-Kidney-3d
